Organism: Homo sapiens
Source: Enrichr library Proteomics Drug Atlas 2023
Set type: proteins whose abundance changes after treatment with a compound
Resource: https://www.nature.com/articles/s41587-022-01539-0

Up-regulated or higher (146):
- ACY1 (aminoacylase 1)
- ADCY10 (adenylate cyclase 10)
- ADI1 (acireductone dioxygenase 1)
- ANGPTL4 (angiopoietin like 4)
- ANKRD22 (ankyrin repeat domain 22)
- ANKRD39 (ankyrin repeat domain 39)
- APPL2 (adaptor protein, phosphotyrosine interacting with PH domain and leucine zipper 2)
- ATF7 (activating transcription factor 7)
- ATP6V0D1 (ATPase H+ transporting V0 subunit d1)
- ATP6V1F (ATPase H+ transporting V1 subunit F)
- BCAS2 (BCAS2 pre-mRNA processing factor)
- BLOC1S5 (biogenesis of lysosomal organelles complex 1 subunit 5)
- CALU (calumenin)
- CCDC90B (coiled-coil domain containing 90B)
- CCNDBP1 (cyclin D1 binding protein 1)
- CD320 (CD320 molecule)
- CDC37L1 (cell division cycle 37 like 1, HSP90 cochaperone)
- CLIC3 (CLIC family member 3)
- CLPP (caseinolytic mitochondrial matrix peptidase proteolytic subunit)
- CNTNAP1 (contactin associated protein 1)
- COMMD3 (COMM domain containing 3)
- COMMD8 (COMM domain containing 8)
- COPE (coat protein complex I subunit epsilon)
- COPS4 (COP9 signalosome subunit 4)
- COPS8 (COP9 signalosome subunit 8)
- COPZ1 (coat protein complex I subunit zeta 1)
- COQ9 (coenzyme Q9)
- COX5A (cytochrome c oxidase subunit 5A)
- CYB5A (cytochrome b5 type A)
- CYB5B (cytochrome b5 type B)
- DAAM1 (dishevelled associated activator of morphogenesis 1)
- DAP (death associated protein)
- DBI (diazepam binding inhibitor, acyl-CoA binding protein)
- DERPC (DERPC proline and glycine rich nuclear protein)
- EID2 (EP300 interacting inhibitor of differentiation 2)
- EIF4EBP2 (eukaryotic translation initiation factor 4E binding protein 2)
- EPB41L4B (erythrocyte membrane protein band 4.1 like 4B)
- ERC2 (ELKS/RAB6-interacting/CAST family member 2)
- FAM117A (family with sequence similarity 117 member A)
- FZD3 (frizzled class receptor 3)
- GABPB1 (GA binding protein transcription factor subunit beta 1)
- GID8 (GID complex subunit 8 homolog)
- GINS2 (GINS complex subunit 2)
- GLO1 (glyoxalase I)
- GON7 (GON7 subunit of KEOPS complex)
- GRPEL1 (GrpE like 1, mitochondrial)
- GSE1 (Gse1 coiled-coil protein)
- GTF2A2 (general transcription factor IIA subunit 2)
- H2AZ1 (H2A.Z variant histone 1)
- H3C1 (H3 clustered histone 1)
- HAUS1 (HAUS augmin like complex subunit 1)
- HAUS7 (HAUS augmin like complex subunit 7)
- HECA (HECA ribonucleoprotein granule regulator)
- HEMK2 (HemK methyltransferase 2, ETF1 glutamine and histone H4 lysine)
- HINT3 (histidine triad nucleotide binding protein 3)
- HIVEP1 (HIVEP zinc finger 1)
- HPCAL4 (hippocalcin like 4)
- HSBP1 (heat shock factor binding protein 1)
- HYPK (huntingtin interacting protein K)
- IFI30 (IFI30 lysosomal thiol reductase)
- KLHL23 (kelch like family member 23)
- LYPLA2 (lysophospholipase 2)
- MAP3K1 (mitogen-activated protein kinase kinase kinase 1)
- MDK (midkine)
- MED10 (mediator complex subunit 10)
- MED31 (mediator complex subunit 31)
- METTL26 (methyltransferase like 26)
- MIF4GD (MIF4G domain containing)
- MIS12 (MIS12 kinetochore complex component)
- NAA20 (N-alpha-acetyltransferase 20, NatB catalytic subunit)
- NAXE (NAD(P)HX epimerase)
- NEK4 (NIMA related kinase 4)
- NHSL1 (NHS like 1)
- NUCB1 (nucleobindin 1)
- NUTF2 (nuclear transport factor 2)
- OSBPL7 (oxysterol binding protein like 7)
- P4HA1 (prolyl 4-hydroxylase subunit alpha 1)
- PAIP2 (poly(A) binding protein interacting protein 2)
- PDCD4 (programmed cell death 4)
- PFDN1 (prefoldin subunit 1)
- PFDN5 (prefoldin subunit 5)
- PFDN6 (prefoldin subunit 6)
- PFKFB4 (6-phosphofructo-2-kinase/fructose-2,6-biphosphatase 4)
- PGLS (6-phosphogluconolactonase)
- PGRMC1 (progesterone receptor membrane component 1)
- PISD (phosphatidylserine decarboxylase)
- PLCB4 (phospholipase C beta 4)
- PLEKHA3 (pleckstrin homology domain containing A3)
- PLOD2 (procollagen-lysine,2-oxoglutarate 5-dioxygenase 2)
- PMS2 (PMS1 homolog 2, mismatch repair system component)
- POLE4 (DNA polymerase epsilon 4, accessory subunit)
- POLR2J (RNA polymerase II subunit J)
- PPP3R1 (protein phosphatase 3 regulatory subunit B, alpha)
- PROS1 (protein S)
- PSEN2 (presenilin 2)
- PSMG4 (proteasome assembly chaperone 4)
- PTMA (prothymosin alpha)
- PTMS (parathymosin)
- RABEP2 (rabaptin, RAB GTPase binding effector protein 2)
- RETREG1 (reticulophagy regulator 1)
- RILPL2 (Rab interacting lysosomal protein like 2)
- RNF185 (ring finger protein 185)
- RWDD1 (RWD domain containing 1)
- SAMTOR (S-adenosylmethionine sensor upstream of mTORC1)
- SCD (stearoyl-CoA desaturase)
- SEMA6B (semaphorin 6B)
- SF3B5 (splicing factor 3b subunit 5)
- SH3YL1 (SH3 and SYLF domain containing 1)
- SIRT3 (sirtuin 3)
- SMIM12 (small integral membrane protein 12)
- SOD1 (superoxide dismutase 1)
- SS18 (SS18 subunit of BAF chromatin remodeling complex)
- STARD4 (StAR related lipid transfer domain containing 4)
- STMN1 (stathmin 1)
- STMN2 (stathmin 2)
- SYNJ2BP (synaptojanin 2 binding protein)
- TACSTD2 (tumor associated calcium signal transducer 2)
- TAF10 (TATA-box binding protein associated factor 10)
- TBC1D13 (TBC1 domain family member 13)
- TC2N (tandem C2 domains, nuclear)
- TESK1 (testis associated actin remodelling kinase 1)
- TFG (trafficking from ER to golgi regulator)
- TIMM8A (translocase of inner mitochondrial membrane 8A)
- TIMM9 (translocase of inner mitochondrial membrane 9)
- TMCC1 (transmembrane and coiled-coil domain family 1)
- TMSB10 (thymosin beta 10)
- TMUB1 (transmembrane and ubiquitin like domain containing 1)
- TOM1 (target of myb1 membrane trafficking protein)
- TOMM5 (translocase of outer mitochondrial membrane 5)
- TPM3 (tropomyosin 3)
- TPST2 (tyrosylprotein sulfotransferase 2)
- TRAPPC3 (trafficking protein particle complex subunit 3)
- TRIM7 (tripartite motif containing 7)
- TRMT13 (tRNA methyltransferase 13)
- TTLL4 (tubulin tyrosine ligase like 4)
- UBE2L6 (ubiquitin conjugating enzyme E2 L6)
- UNC5B (unc-5 netrin receptor B)
- UTP14C (UTP14C small subunit processome component)
- UXT (ubiquitously expressed prefoldin like chaperone)
- VGLL4 (vestigial like family member 4)
- WASHC4 (WASH complex subunit 4)
- ZC3H12C (zinc finger CCCH-type containing 12C)
- ZKSCAN1 (zinc finger with KRAB and SCAN domains 1)
- ZNF3 (zinc finger protein 3)
- ZNF445 (zinc finger protein 445)
- ZNRF1 (zinc and ring finger 1)

Down-regulated or lower (145):
TYSND1, FHL2, TPCN1, ENOX2, CELSR3, DUSP4, TBCK, AGRN, ALKBH8, WRAP73, ATPSCKMT, NACC2, ITFG1, ZC4H2, AKR1B1, ALK, CNTNAP3, FHOD3, OSGIN2, MTFMT, IGFN1, GPR161, F13A1, KIF18B, ARL6IP6,
PCSK6, WDR25, MIEF1, FGGY, MARK1, DGKE, TMC7, RAD51B, LRRK1, SLC43A2, KLHL9, ZNF791, RHOF, APOB, CES2, HSPH1, ALDOB, MFGE8, KDM4D, SEMA4D, NECTIN3, TSC22D2, AKAP6, DALRD3, FGF2,
LYSMD3, PGGT1B, TSLIG1, AXL, ABTB1, TRIM23, PLXNB1, SPTB, ABCC9, CMTM4, SLC6A8, CKM, PAH, DSTN, MLST8, KLHL13, CD63, SNX8, MROH6, HMGCR, RIN3, CNTRL, DNAJC22, IRX4, FEM1A,
SLC25A36, ALDH8A1, IL10RB, EEF1A1, EOGT, B4GALT7, SUGCT, EPDR1, XDH, CSNK1G3, B3GNT2, EPHB2, TAF1D, ANTKMT, NFKBIL1, AFF3, VCF1, RHOB, ATG4D, CCN2, TM9SF4, SLC7A11, PRDM4, TMCO4, LYST,
PKM, ATG10, FAM221A, B4GAT1, COL1A1, PACC1, RNF13, GRTP1, ODF2L, ZNF696, LDHD, SLC35F2, LMO4, SIAH1, TTLL5, ZNF114, RHOD, RAB36, ATP9B, PTP4A2, GJC1, EPHA2, ALPP, F5, DNAH1,
TIMM23B, PBLD, DSCAML1, TBX3, DKK1, SLC41A2, OPHN1, NBR1, SEMA3B, MRPS21, RPP14, TRMT44, STARD3, ARSB, PRDM11, ZXDB, BBS4, NABP2, WHR1, ARAP2

Set: Binospirone
